Gene list: CPC002 VCAP 24H-BRD-K80334323 (norethynodrel)-10.0
Species: Homo sapiens
Database: Enrichr library LINCS L1000 Chem Pert
Set type: genes differentially expressed after treatment with a drug or compound
Resource: https://clue.io/

Up-regulated or higher (120):
AAGAB, ACAA2, ACSBG1, ADCYAP1, ADD3, ADGRG1, ADO, AHSP, AKAP13, AKAP8, ALG12, AMDHD2, ANP32A, APBB2, APOC1, APOE, ARHGEF17, ARHGEF3, ARID5B, ASMT, ATF7IP, ATP2A2, ATP2B1, ATP2C1, AZI2,
BABAM2, BAZ2A, BCAT1, BIN3-IT1, BRD3OS, C1orf115, C5, CA14, CACNB2, CASP10, CASP6, CCDC144A, CCL18, CCNA2, CD84, CD8B, CDC14A, CDK8, CENPN, CFH, CFLAR, CGGBP1, CIB2, CLCNKB, CLEC16A,
CLSPN, COQ8A, CRB1, CST8, CTSZ, CUL5, CYLD, CYP2R1, DBH, DCTN5, DEFB1, DGKE, DLGAP2, DNMT3L, DOCK6, DPM2, DYNLL1, ECD, EDEM3, EIF2B3, ERG, F11R, FBXO11, FUT9, GABBR1,
GALNT1, GAPDH, GCAT, GNB1L, GTSE1, HACL2, HEMK1, HEXA, HLF, HMGA2, HRH3, IGFBP1, IKZF1, IPPK, JPT2, KIF17, KLF9, KLHL27, LOC145678, MARK1, MARS1, ME2, MKNK1, MNAT1, MOG,
NEUROG3, NPRL3, NUBP2, NUP210, P2RY13, PAFAH1B1, PKIG, PKP3, PLA2G2E, PLS1, PMEPA1, PRNP, PROM1, SEC61A2, SYDE1, TAPBPL, TBC1D1, TIMM44, TRAPPC6A, ZNF451

Down-regulated or lower (157):
ABCB6, ABHD2, ACRV1, ADAM22, ADAMTS7, ADCY2, ADGRE3, ADRB2, AKT1, ALAD, ALDH18A1, AMBRA1, AMH, ANGPTL4, ANKHD1, ANXA2P3, ARF1, ARHGAP26, ARL1, ASNS, ASTN1, ATN1, ATP2B2, ATP6V0A1, AURKA,
BCL6, BICD2, BTN3A1, CABIN1, CACNA1A, CACNG1, CALU, CAMSAP1, CAPN2, CAPZB, CCNH, CCP110, CCPG1, CD33, CD47, CDC14B, CDHR5, CDKN2D, CES3, CHMP6, CHRNA2, CHRNA4, CIAO3, CLCA1, CLK4,
CNGB3, CNOT4, COASY, CPLANE1, CPNE6, CRISP3, CRK, CRYZ, CYP3A43, DAXX, DBN1, DENR, DLGAP1, DPP6, DSP, DTNA, DUSP3, DYNC2LI1, ECPAS, EED, EFCAB14, EFHC1, EIF4EBP1, ELK1, ELK4,
ENPP1, EXTL1, FBLN1, FGA, FGFR2, FLJ11292, FLJ42627, FN1, FOLH1, GABRG2, GABRR2, GALR3, GAS6, GDF2, GDF3, GK, GNAI1, GPX1, GRK3, GTPBP4, GUCY1A2, H2AC4, H2AC6, HAO2, HAUS6,
HAUS7, HGF, HLA-DRA, HMGCS1, HNRNPL, HPCA, ICA1, IFFO1, IKBKE, IL1B, ILK, ITCH, KIF14, LINC00652, MAPRE3, MYL9, NALF2, NOLC1, NPAS2, NR4A2, NRAS, OPLAH, PAFAH1B3, PIP4K2B, PKLR,
PLEKHH3, PLXNB2, PRKACA, PRKACB, PSME2, PSMG1, PTPRC, PTPRK, REEP4, REEP5, RPL39L, RRP12, RXYLT1, SATB1, SHB, SLC1A4, SLF2, SMAD3, SMNDC1, SPTAN1, STAT5B, TADA3, TGFBR2, TMEM230, TPD52L2,
TRAPPC13, TRPM3, UBE2A, UBE3B, ZMYM2, ZMYND11, ZNF821
